# Amprenavir-600 mg/kg in CMC-Rat-Kidney-5d

Organism: Rattus norvegicus
Source: Enrichr library DrugMatrix
Set type: genes differentially expressed in rat or human cells and tissues after a compound
Resource: https://ntp.niehs.nih.gov/drugmatrix/

Up-regulated or higher (301):
Mmp2, Abcb6, Rab11fip5, Dpp7, Yrdc, Sdhb, Ephx2, Naxe, Popdc2, Rpl6, Fbxw5, Rps10, Gstp1, Nptxr, Ywhag, Vps51, Nlgn2, Erp29, Ddit4l, Sparc, Cmbl, Ndufb8, Ggh, Gldc, Eif4a1,
Arl4a, Mag, Timm8a1, Atp5f1a, Echdc2, Ctsf, Alb, Dennd6a, Hp, Gpx3, Apoa2, Pecr, Atp5mc1, Akap4, Slc22a12, Cln6, Mgat1, G3bp2, Cdipt, Myh11, Trappc1, Rab17, Psmc2, Dcn, Scnm1,
Pgap6, Aspg, Cxcl12, Ndufa10l1, Plekhf1, Acadl, Glyatl2, Atg16l1, Med1, RT1-DMb, Acp2, Ndufv2, Ddc, Gchfr, Emc3, Haao, Mrps5, Hddc2, Bsg, Espn, Cope, Amfr, Nat8f3, Asic3, B3galnt1,
Slc25a45, Kifc1, Cyp2c6, Trak1, Cd74, Pxmp2, Ethe1, Slc22a2, Akr1a1, Fkbp5, Prodh2, Slc19a1, Mgmt, Dab2ip, Sult1e1, Eif5, LOC100125365, Itm2c, Clpp, Pmpca, Washc3, Kcna2, Baat, Gnmt, Rpl32,
Bach1, Son, Calml4, Tmem223, Ppp4r3a, Rsrc2, Psme1, Tacr1, Defb1, Slc25a4, Psmb3, Fcgrt, Smad5, Sar1b, Ctsl, Psmd12, Ghdc, Ntmt1, Prph, RGD1563521, Cmtr1, Cstb, Pklr, Ivd, Map2k5,
Mif, Rps17, Hsd17b10, Nsmce1, Eef2, Msrb1, Ibsp, Macrod1, Uqcc2, Mrpl9, Src, Dus1l, Isca1, Gsta2, Adnp, Usp3, Atp6v0b, Mrps7, Wfdc2, Mgp, Ubl3, Rarres2, Serpina3c, Slc9a3, Yipf1,
Diaph1, Adora3, Psmb10, Grhpr, Khk, Gda, Prodh1, Pcbp4, Itpa, Tgoln2, Banf1, Zdhhc16, Umod, Urod, Lage3, Cib1, Aard, Acadvl, Selenoh, Tpm2, Tagln2, Lrpap1, Man2c1, Pitpnb, Trim35,
Add3, Grpel1, Eif2s1, Qprt, Glb1, Rbp1, Pah, Gdf15, Fahd2a, Decr1, Mcrip2, Tnfrsf12a, Dapk1, Gsta3, Klf9, Gss, Dync1li2, Tpsb2, Tmem205, Atp1b1, Apoc1, Fuca1, Rai14, Mmp9, Anxa1,
Il4r, Acly, Sert1, Chd3, Sae1, Ftcd, LOC690109, Odc1, Ppie, Inmt, Hmga2, Dusp2, Nr1h4, Pcsk7, Dpp4, Flna, Hrg, Ezr, Col6a3, Wdr18, Lamp1, Pfdn1, Usp2, Slc6a18, Tnfsf12,
Elovl1, Dnajc15, Foxa3, Rbis, Scn4a, Ppfia4, Glrx3, Ncbp1, Use1, Acads, Glod5, Sertad1, Plcg1, Cog2, Atp5f1c, Ppp1ca, Per1, Stard10, Klc4, Tmem134, Nr1h3, Slc22a1, C1qa, Psmb4, Cavin3,
Ccng1, Nme2, Pfdn5, Igfbp2, Rps20, Pts, Capn15, Cyp4f6, Alad, Pth2r, Ldhd, Stx5, Ltap1, Exosc4, Septin9, Psma5, Itga7, Uap1l1, Dgcr6, Tff3, Hspbap1, Urm1, Hccs, Cryz, Ren,
RGD1565157, Rpl39, Mbd3, Dohh, Cx3cl1, Prelid1, Sars1, Slc2a5, Tgm2, Trappc6a, Psmc4, Tst, Psmb7, Oplah, Clk4, Rps15, Rin2, Tsku, Tmem252, Rhoc, Gbe1, Tmem147, Rpl35a, Inhbe, Tpd52l2,
Faap24

Down-regulated or lower (299):
Rpl10a, Ndufb11, Cycs, Gatm, Kgd4, Sptbn1, Tceal9, Ces1c, Atp5mc3, Maf1, Stmn1, Glyr1, Tpm4, Pgrmc1, Spp2, Calb1, Gstt3, Arf4, Sec11a, Plpp3, Tubb5, Mrfap1, Col4a1, Lrp2, Psmg1,
Bri3, Cd63, Psma1, Pdia3, Ppp1cc, Mtch2, Fst, Rtl8a, LOC302085, Hipk1, Comt, Chmp5, Rnf7, Srsf5, Ppp2r1b, Cryab, Sostdc1, Pgam1, Ccni, Mal2, Pcbp1, Ndfip1, Slc38a2, Acta2, Manba,
Sephs2, RT1-Da, Clic2, Pck1, Bag1, Prdx2, Tpt1, Smpd1, Dusp7, Clcnka, Copa, Vdac3, Ndufb5, Gars1, Esd, Irf2bpl, Pnrc1, Osbpl9, Hao2, Cs, Septin4, Isyna1, Cox7b, Hnmt, Sypl1,
Krt7, Wbp2, Neurod1, Gclm, Snw1, Rida, Ppp1r1a, Capn6, Psat1, Gyg1, Fth1, Hmgn3, Rfk, Myh9, Pole4, Hsbp1, S100a4, Mpc1, Degs1, Serp1, Bckdk, Hspe1, Chpt1, Ndufb10, Rpl12,
Atp6v1a, Calm2, Ostf1, Atp5f1d, Pgk1, Hk1, Sgta, Prdx1, Actn3, Mrpl17, Sp110, Agpat2, Agxt2, Eif4g2, Akt1, Kalrn, Srsf11, Slc31a2, Igfbp5, Adi1, Zfp36, Kcna5, P4hb, Kank1, Hebp1,
Tram1, Bcap31, Cmpk1, Rnf5, C13h1orf116, Cltc, Spp1, Slc4a11, Hnrnpk, Atp1b3, Prkg2, Epcam, Hnrnpf, Clp1, Atad1, Csde1, Ldha, Pccb, Rab11b, Fahd1, Bkgd, Mcee, Ldhal1, Nlrp6, Nedd4,
Atp5po, Fbp1, Vps29, Rpl23, Ctbp1, Canx, Ndrg1, Minpp1, Abhd14b, Acox1, LOC100910973, Ddx6, Uso1, Hspa8, Slc37a4, Pnrc2, Gdi2, Cxxc5, Tln1, Galnt11, Cth, LOC103690178, Ldhb, Rpl10, Perp,
Pdk2, Hibadh, Ivns1abp, Acadm, Atp5pb, Slc6a12, Vdac2, Plpbp, Sod1, Spcs3, Nnt, Slc3a1, Dio1, Rheb, Dhtkd1, Fam53a, Wsb2, Dek, Zfp36l1, RGD1561181, Chchd3, Ppp2ca, Idh3g, Anxa5, Chd8,
Bckdhb, Capg, C1qbp, Ccdc47, Scamp2, Rack1, Nr2f2, Ppp1cb, Ybx1, Pttg1ip, Ugp2, Snx3, Anp32a, Npm1, Alkbh3, Atp5mc2, Ankib1, Pyroxd2, Ahcy, Sec23b, S100a16, Cltrn, Nherf1, Ak3, Rere,
Slc4a4, Rap1gap, Tmed2, Selenop, Anpep, Tns1, Micos10, Rraga, Phpt1, Cfl1, Osgin1, Dcxr, Xylt1, Maf, Oxa1l, Dstn, Immt, Pnp, Rps19, Slc25a10, Agrn, Acy1, Atp6ap2, Kiaa1191, Araf,
Slc25a3, Golga7, Poc1a, Stard7, Prkar2a, G6pc1, Polr2f, Snrpel1, Trim28, Hprt1, Cnn3, Coa5, Nupr1, Rab5if, Cpq, Btbd1, Cyb5a, Bzw1, Anp32e, Focad, RGD1564906, Lhpp, Sdhd, Anapc5, Cept1,
Eci3, Tmed9, Fbxw11, Rps6, Mrps23, Sdcbp, S100a13, S100a1, Gpha2, Babam2, Plau, Tspan3, Thada, Armc10, Dynll1, Nudt4, Wls, Akr1b1, Cox5a, Egf, Slc27a2, Cdc42, Gclc, Cops9
